# Esmolol (hydrochloride)_HCT15

Organism: Homo sapiens
Source: Harmonizome dataset Tahoe Therapeutics Tahoe 100M Perturbation Atlas
Set type: drug perturbation
Association: gene-drug perturbation associations by differential expression of gene following drug perturbation
Measurement: gene expression by RNA-seq

Esmolol (hydrochloride) perturbation in HCT15 cell line (Tahoe Therapeutics)

Increased expression (100):
GAPDH, EZR, DSCAM, IMMP2L, FAT1, GBE1, MCL1, MYH9, EGR1, VCL, AHNAK, TENM3, LOC112694756, PRELID2, APLP2, TXNRD1, KDM4C, HNRNPA2B1, FHIT, ANKRD12, TMTC2, SMYD3, POLR2A, VMP1, RAD51B,
AGAP1, ANXA2, ARIH1, NEBL, CSNK1A1, ACTN4, KRT8, CTNND1, POTEF, GPHN, SPTAN1, KMT2C, MYCBP2, TJP1, PATJ, LRBA, FAF1, ZSWIM6, SFPQ, SQSTM1, RAB7A, EXOC6B, CRIM1, BBX, CTNNB1,
SLC38A2, SPIDR, SPTBN1, LOC102724023, LSR, NFAT5, MED13L, WWC1, JUN, FOS, DOCK5, DYNC1H1, ANKRD17, NQO1, SBF2, ASPH, KDM2A, WDFY3, EIF4G2, MBD5, ZNF292, TBC1D5, ZC3H12B, SPRED2, ATXN1,
KLF6, LPP, RPS2, RCOR1, NF1, SHROOM3, PRRC2B, APP, ZFAND3, HNRNPC, APBB2, RPL3, VPS13B, ARL5B, ARHGEF12, FHIP1A, STK24, WWC2, FER, PRRC2C, DSPP, RABGEF1, ACTG1, HIVEP2, CEMIP2

Decreased expression (100):
- PTMA (prothymosin alpha)
- NDRG1 (N-myc downstream regulated 1)
- TMSB10 (thymosin beta 10)
- HSPA5 (heat shock protein family A (Hsp70) member 5)
- ERO1A (endoplasmic reticulum oxidoreductase 1 alpha)
- TPT1 (tumor protein, translationally-controlled 1)
- RPL35A (ribosomal protein L35a)
- RBPJ (recombination signal binding protein for immunoglobulin kappa J region)
- HSP90B1 (heat shock protein 90 beta family member 1)
- KPNB1 (karyopherin subunit beta 1)
- LMAN1 (lectin, mannose binding 1)
- P4HB (prolyl 4-hydroxylase subunit beta)
- FTL (ferritin light chain)
- RPS24 (ribosomal protein S24)
- SLC25A37 (solute carrier family 25 member 37)
- S100A6 (S100 calcium binding protein A6)
- NUCKS1 (nuclear casein kinase and cyclin dependent kinase substrate 1)
- POFUT4 (protein O-fucosyltransferase 4)
- P4HA1 (prolyl 4-hydroxylase subunit alpha 1)
- RPS27A (ribosomal protein S27a)
- DDIT4 (DNA damage inducible transcript 4)
- RPS13 (ribosomal protein S13)
- SRP54 (signal recognition particle 54)
- ESYT2 (extended synaptotagmin 2)
- MXI1 (MAX interactor 1, dimerization protein)
- SLC2A3 (solute carrier family 2 member 3)
- HOOK2 (hook microtubule tethering protein 2)
- EIF1 (eukaryotic translation initiation factor 1)
- RSL1D1 (ribosomal L1 domain containing 1)
- RPL34 (ribosomal protein L34)
- FAM162A (family with sequence similarity 162 member A)
- WASF2 (WASP family member 2)
- CANX (calnexin)
- S100A9 (S100 calcium binding protein A9)
- RNMT (RNA guanine-7 methyltransferase)
- PHLDB2 (pleckstrin homology like domain family B member 2)
- SLC25A36 (solute carrier family 25 member 36)
- RPL8 (ribosomal protein L8)
- CCNI (cyclin I)
- SF3B2 (splicing factor 3b subunit 2)
- CCT8 (chaperonin containing TCP1 subunit 8)
- OSBP (oxysterol binding protein)
- RPS3 (ribosomal protein S3)
- VDAC1 (voltage dependent anion channel 1)
- GARS1 (glycyl-tRNA synthetase 1)
- IFITM3 (interferon induced transmembrane protein 3)
- F3 (coagulation factor III, tissue factor)
- MTDH (metadherin)
- RPS25 (ribosomal protein S25)
- COPB2 (coat protein complex I subunit beta 2)
- DEK (DEK proto-oncogene)
- ZNF395 (zinc finger protein 395)
- EPCAM (epithelial cell adhesion molecule)
- TOMM20 (translocase of outer mitochondrial membrane 20)
- BNIP3L (BCL2 interacting protein 3 like)
- RPL32 (ribosomal protein L32)
- LMNA (lamin A/C)
- RPS29 (ribosomal protein S29)
- RPL31 (ribosomal protein L31)
- TUBA1B (tubulin alpha 1b)
- HSPD1 (heat shock protein family D (Hsp60) member 1)
- SCD (stearoyl-CoA desaturase)
- CCND1 (cyclin D1)
- FN1 (fibronectin 1)
- ENO2 (enolase 2)
- FBL (fibrillarin rRNA 2'-O-methyltransferase)
- VEGFA (vascular endothelial growth factor A)
- RPLP1 (ribosomal protein lateral stalk subunit P1)
- CDCP1 (CUB domain containing protein 1)
- TMEM123 (transmembrane protein 123)
- GOLPH3L (golgi phosphoprotein 3 like)
- RPL38 (ribosomal protein L38)
- WDR45B (WD repeat domain 45B)
- HLA-A (major histocompatibility complex, class I, A)
- FAM117B (family with sequence similarity 117 member B)
- RPLP2 (ribosomal protein lateral stalk subunit P2)
- IGFBP4 (insulin like growth factor binding protein 4)
- RPS15 (ribosomal protein S15)
- S100A10 (S100 calcium binding protein A10)
- DCAF7 (DDB1 and CUL4 associated factor 7)
- ACBD3 (acyl-CoA binding domain containing 3)
- IARS1 (isoleucyl-tRNA synthetase 1)
- ZCCHC7 (zinc finger CCHC-type containing 7)
- PDGFA (platelet derived growth factor subunit A)
- CA9 (carbonic anhydrase 9)
- SEC61G (SEC61 translocon subunit gamma)
- PERP (p53 apoptosis effector related to PMP22)
- RPS8 (ribosomal protein S8)
- RPS5 (ribosomal protein S5)
- RIOK3 (RIO kinase 3)
- IKBIP (IKBKB interacting protein)
- HILPDA (hypoxia inducible lipid droplet associated)
- TOP2A (DNA topoisomerase II alpha)
- ERLEC1 (endoplasmic reticulum lectin 1)
- HM13 (histocompatibility minor 13)
- POLR3D (RNA polymerase III subunit D)
- EIF3M (eukaryotic translation initiation factor 3 subunit M)
- ARF1 (ARF GTPase 1)
- RPS10 (ribosomal protein S10)
- MLLT6 (MLLT6, PHD finger containing)
